# Transcription-Dependent Self-Renewal Factor U2Af1 GSE119700 3

Organism: Homo sapiens
Source: Enrichr library RNAseq Automatic GEO Signatures Human
Set type: genes differentially expressed between conditions of a GEO RNA-seq study

Up-regulated or higher (250):
PCIF1, GPX4, HSPB1, H1-10, DDX25, PYCR1, C19orf33, TMEM129, TRMT1L, QNG1, ZNF717, H3C15, TMED7-TICAM2, PHPT1, PLLP, AC012314.2, CYC1, RNASEH1P1, ZBTB7B, VPS72, PHGDH, ADCK2, RBM46, TAGLN, TKT,
LOC102724560, TEN1, EEF2, ROBO3, MGMT, NME1-NME2, AGTRAP, UCKL1, ASNS, ACSS2, PLEKHG4, UBE2S, OGFR, BAX, AC012314.1, PNMA8A, ATXN3L, PSMB8, H3C14, RPL18A, CTSF, ZNF560, GSTT2B, FNDC10, MLST8,
NLRX1, WSCD1, PLAAT3, STX6, EEF1A2, CCR4, TARS2, GAS6, ARF1, MCRIP1, GPAT2, AC012314.6, PRDX2, OVGP1, KCNH2, TRIP6, GPS1, GNB2, APRT, STC2, RAB43, TNFRSF12A, RPLP2, GS1-600G8.4, PRUNE1,
GRIN2D, TCEAL2, ACTC1, BOP1, AC012314.3, ARMC5, MRC2, RIMS3, BSG, RPL18, MAPK11, PLA2G6, U2AF2, PRSS8, TWF2, ITPK1, ISYNA1, GET3, RNPEP, VPS28, PIM1, SOX13, CTD-3138B18.4, EXOSC5, FEM1B,
PFKL, TAFAZZIN, YIPF2, TUBB2B, ZXDA, PCDHA6, RP11-1023L17.2, TRAF7, PRKAA2, MMP17, GRK2, CER1, CD320, CNN2, GPX1, RARRES2, CSNK1E, NDUFB7, PCED1A, NDUFA13, GRINA, FOXH1, RP11-561N12.8, DCXR, SARS1,
ITM2C, MMP15, H4C14, RUVBL2, TRIM60P18, ASS1, H4C9, LINC02693, RPS19, TMEM161A, RPS28, PKDCC, AC012314.4, NUDT14, PMPCAP1, RPS28P7, RP11-561N12.1, RFX5, MRPL10, EDF1, RP11-1415C14.3, ELOB, RP11-21I4.3, FBP2, ZNF687,
DPP7, TMED1, PRSS30P, KLF15, TSPAN4, DVL1, BEX5, KIFC2, GRB7, PIP5K1A, VIM, CD151, LAMTOR4, MRPL28, TMEM9, H3C10, RGS14, NAT9, HSPA1A, RPLP1, COX8A, ZNF619, FKBP8, AC012314.5, OR2A20P,
H3C7, CPSF1P1, SHMT2, PCK2, RPL35, CRACR2B, H4C16, RAD23A, PRKAB2, PRODH, GPC2, ENGASE, ADIPOR1, PKN1, APH1A, ECHDC3, SLC33A2, VPS51, ZNF358, ANAPC11, TJP3, ZSCAN18, MPG, SPOCK2, CORO1B,
INPP5J, MIF, RPS15, RUSF1, C3, VAT1, ARL8A, FMC1-LUC7L2, RPL36, MDFI, KMT5C, HES6, GRK6, HMG20B, PRDX5, MTHFD2, H2AC18, SBF1, ETNK2, TMEM219, RPS5, SF3B5, MYL9, BOLA1, SPOCK3,
S100A10, SLC6A15, LTAP1, PHC1P1, ATP5MF-PTCD1, TUBB2A, SGSM3, MAD2L2, H4C11, HAX1, APBB1, PGGHG, KLHL12, EGFL7, SSNA1, NDUFV1, SPSB3, CAPG, KIF17, COPE, LHX4, GUK1, H3C13, ZNF736, GCAT

Down-regulated or lower (250):
AASS ABCA1 AC007875.2 AC012513.4 AC024162.2 AC090958.1 ADAM32 ADGRV1 AL358113.1 ALPK1 ANKHD1-EIF4EBP3 ANKRD20A19P ANKRD20A8P ANTXR1 AP002962.1 APOB ATP10B ATP8B1 B4GALNT2 BAZ2B BCLAF1 BDP1 BICD1 BMAL2 BMS1P17
BNIP3P17 BNIP3P28 BNIP3P31 BOD1L1 BRCC3 C4BPB C6orf163 CCDC138 CCDC144A CCDC144CP CCDC30 CCDC80 CCNYL1 CEP135 CEP162 CEP295 CFAP44 CFAP54 CFAP69 CH17-478G19.2 CHCHD2 CLEC4E CLSPN COL8A1 CTD-2535L24.2
CYP46A1 DELEC1 DHFR DIPK2B DNAH9 ECM2 EDNRB EFCAB6 EIF5B ENPEP EPPIN ERBB3 ERG ETFDH FAM111B FAT2 FBN2 FBXO15 FCRL5 FER FGF12 FILIP1L FKBP11 FRK FUS
GALR1 GBP4 GCC2 GLRA1 GNRHR2 GPC1 GPLD1 GSTM1 GVINP1 H3C4 HAS3 HLA-DQA1 HNMT HNRNPA1P29 HNRNPD HSPA5 HTR2B IGFL4 INPP4B ITGA1 ITGB8 ITPR2 JRK KCNAB1 KCNB1
KCNJ6 KLRD1 KMT2A KRABD5 LHFPL5 LILRA6 LOC102724594 LOXL3 LPAR4 LRRC17 LRRC37A2 LRRC37A4P LRRTM2 LRRTM3 MAB21L1 MAB21L3 MCTP1 MEGF10 MGAT4C MIPOL1 MKI67 MSANTD2 MT-ATP8 MT-CYB MT-ND1
MT-ND2 MT-ND3 MT-ND6 MTATP6P1 MTND1P19 MTRNR2L11 MTRNR2L6 N4BP2 NAIP NAV3 NEB NEGR1 NIPBL NLRP10 NME9 NOVA1 NUS1 ODF2L OLA1P1 OLA1P3 OPHN1 PAX8 PCLO PDE3B PDE4B
PGAM1P9 PGBD2 PIK3C2A PLXNA4 PREX2 PTPRZ1 PUS7L RBBP6 RBM41 RGPD1 RGPD2 RMI1 RORB RP11-354K4.1 RP11-484L7.2 RP11-5A11.1 RP11-646I6.3 RP11-667M19.9 RP11-749H20.3 RP5-1000K24.2 RPAP2 RPAP3 RPS20P22 RPS3AP42 RYR2
RYR3 SAMD15 SBSPON SCUBE3 SEMG1 SIM1 SLC10A1 SLC1A3 SLC20A1 SLC24A3 SLFN12 SLFN13 SLITRK6 SMG7 SMIM10L1 SPTLC3 STAG1 SULT1B1 TAL1 TAS2R12P TAS2R13 TAS2R30 TAS2R42 TBX15 TBX5
TCAF2 TEK TERF1 TM4SF18 TMEM161B TMEM212 TMEM26 TMPRSS11E TMT1A TNFAIP6 TOGARAM2 TRAPPC3L TRPM3 TTN U2AF1 UBLCP1 UGT1A1 UPP2 UTP20 UTP4 VIT VN1R87P WNT5A XAF1 XIRP2
XKR4 ZNF107 ZNF117 ZNF208 ZNF253 ZNF257 ZNF280B ZNF300 ZNF365 ZNF37A ZNF471 ZNF480 ZNF493 ZNF558 ZNF596 ZNF66 ZNF676 ZNF69 ZNF708 ZNF721 ZNF728 ZNF729 ZNF782 ZNF90P1 ZNF99

Study: GSE119700
